Anethole trithione_NCI-H23
Homo sapiens, Harmonizome dataset Tahoe Therapeutics Tahoe 100M Perturbation Atlas

Anethole trithione perturbation in NCI-H23 cell line (Tahoe Therapeutics)

Set type: drug perturbation
Association: gene-drug perturbation associations by differential expression of gene following drug perturbation
Measurement: gene expression by RNA-seq

Increased expression (100):
- HNRNPA2B1 (heterogeneous nuclear ribonucleoprotein A2/B1)
- HERC4 (HECT and RLD domain containing E3 ubiquitin protein ligase 4)
- MYH9 (myosin heavy chain 9)
- KPNA4 (karyopherin subunit alpha 4)
- MCL1 (MCL1 apoptosis regulator, BCL2 family member)
- ATP1B3 (ATPase Na+/K+ transporting subunit beta 3)
- HIVEP2 (HIVEP zinc finger 2)
- ZSWIM6 (zinc finger SWIM-type containing 6)
- PPP6R3 (protein phosphatase 6 regulatory subunit 3)
- TFPI2 (tissue factor pathway inhibitor 2)
- WNK1 (WNK lysine deficient protein kinase 1)
- TM4SF1 (transmembrane 4 L six family member 1)
- ELL2 (elongation factor for RNA polymerase II 2)
- SFPQ (splicing factor proline and glutamine rich)
- DOCK5 (dedicator of cytokinesis 5)
- HOMER1 (homer scaffold protein 1)
- TRIO (trio Rho guanine nucleotide exchange factor)
- HSPA8 (heat shock protein family A (Hsp70) member 8)
- NIPBL (NIPBL cohesin loading factor)
- SPRED2 (sprouty related EVH1 domain containing 2)
- NFAT5 (nuclear factor of activated T cells 5)
- INTS6 (integrator complex subunit 6)
- EIF4G3 (eukaryotic translation initiation factor 4 gamma 3)
- MDGA2 (MAM domain containing glycosylphosphatidylinositol anchor 2)
- YBX3 (Y-box binding protein 3)
- PDLIM5 (PDZ and LIM domain 5)
- DDX5 (DEAD-box helicase 5)
- EXT1 (exostosin glycosyltransferase 1)
- HNRNPH1 (heterogeneous nuclear ribonucleoprotein H1)
- HSP90AB1 (heat shock protein 90 alpha family class B member 1)
- KRT18 (keratin 18)
- NUMA1 (nuclear mitotic apparatus protein 1)
- TPI1 (triosephosphate isomerase 1)
- SLC38A2 (solute carrier family 38 member 2)
- EIF4A1 (eukaryotic translation initiation factor 4A1)
- RRM2 (ribonucleotide reductase regulatory subunit M2)
- BRD2 (bromodomain containing 2)
- FUS (FUS DNA/RNA binding protein)
- JMJD1C (jumonji domain containing 1C)
- RAD51B (RAD51 paralog B)
- YAP1 (Yes1 associated transcriptional regulator)
- ACTR3 (actin related protein 3)
- ITGB1 (integrin subunit beta 1)
- NABP1 (nucleic acid binding protein 1)
- UBR4 (ubiquitin protein ligase E3 component n-recognin 4)
- NR4A3 (nuclear receptor subfamily 4 group A member 3)
- VCL (vinculin)
- AGAP1 (ArfGAP with GTPase domain, ankyrin repeat and PH domain 1)
- PMEPA1 (prostate transmembrane protein, androgen induced 1)
- CPNE1 (copine 1)
- RALY (RALY heterogeneous nuclear ribonucleoprotein)
- PABPC1 (poly(A) binding protein cytoplasmic 1)
- HNRNPA1 (heterogeneous nuclear ribonucleoprotein A1)
- DSCAM (DS cell adhesion molecule)
- WNT2B (Wnt family member 2B)
- SMYD3 (SET and MYND domain containing 3)
- CSNK1A1 (casein kinase 1 alpha 1)
- DNAJB6 (DnaJ heat shock protein family (Hsp40) member B6)
- DNAJA1 (DnaJ heat shock protein family (Hsp40) member A1)
- RPS21 (ribosomal protein S21)
- OSMR (oncostatin M receptor)
- STK4 (serine/threonine kinase 4)
- GSK3B (glycogen synthase kinase 3 beta)
- PUM1 (pumilio RNA binding family member 1)
- CTTN (cortactin)
- TXNRD1 (thioredoxin reductase 1)
- IMMP2L (inner mitochondrial membrane peptidase subunit 2)
- STAU1 (staufen double-stranded RNA binding protein 1)
- SIPA1L1 (signal induced proliferation associated 1 like 1)
- RCOR1 (REST corepressor 1)
- FBXO11 (F-box protein 11)
- CHD1 (chromodomain helicase DNA binding protein 1)
- MARCHF4 (membrane associated ring-CH-type finger 4)
- ATP11A (ATPase phospholipid transporting 11A)
- SYNE2 (spectrin repeat containing nuclear envelope protein 2)
- NPM1 (nucleophosmin 1)
- CDK17 (cyclin dependent kinase 17)
- SNAP25 (synaptosome associated protein 25)
- PRIM2 (DNA primase subunit 2)
- RPL3 (ribosomal protein L3)
- SMURF2 (SMAD specific E3 ubiquitin protein ligase 2)
- TRIM59 (tripartite motif containing 59)
- EEF1A1 (eukaryotic translation elongation factor 1 alpha 1)
- DNAJC5 (DnaJ heat shock protein family (Hsp40) member C5)
- LARP4B (La ribonucleoprotein 4B)
- HNRNPU (heterogeneous nuclear ribonucleoprotein U)
- EIF4G2 (eukaryotic translation initiation factor 4 gamma 2)
- CUL3 (cullin 3)
- SPTAN1 (spectrin alpha, non-erythrocytic 1)
- TEAD1 (TEA domain transcription factor 1)
- ATP13A3 (ATPase 13A3)
- PRKCE (protein kinase C epsilon)
- AEBP2 (AE binding protein 2)
- IGF1R (insulin like growth factor 1 receptor)
- TPM2 (tropomyosin 2)
- SAMD4A (sterile alpha motif domain containing 4A)
- NFE2L2 (NFE2 like bZIP transcription factor 2)
- ACTG1 (actin gamma 1)
- DST (dystonin)
- OGT (O-linked N-acetylglucosamine (GlcNAc) transferase)

Decreased expression (100):
- SLC2A3 (solute carrier family 2 member 3)
- HSPA5 (heat shock protein family A (Hsp70) member 5)
- ERO1A (endoplasmic reticulum oxidoreductase 1 alpha)
- HSP90B1 (heat shock protein 90 beta family member 1)
- SCD (stearoyl-CoA desaturase)
- GAPDH (glyceraldehyde-3-phosphate dehydrogenase)
- ERRFI1 (ERBB receptor feedback inhibitor 1)
- ITPR2 (inositol 1,4,5-trisphosphate receptor type 2)
- TANC2 (tetratricopeptide repeat, ankyrin repeat and coiled-coil containing 2)
- THSD4 (thrombospondin type 1 domain containing 4)
- VIM (vimentin)
- KDM2A (lysine demethylase 2A)
- RSF1 (remodeling and spacing factor 1)
- ENO1 (enolase 1)
- PTMA (prothymosin alpha)
- AKAP12 (A-kinase anchoring protein 12)
- PHF21A (PHD finger protein 21A)
- AKAP9 (A-kinase anchoring protein 9)
- PDE10A (phosphodiesterase 10A)
- CANX (calnexin)
- PDIA3 (protein disulfide isomerase family A member 3)
- BBX (BBX high mobility group box domain containing)
- ZCCHC7 (zinc finger CCHC-type containing 7)
- P4HB (prolyl 4-hydroxylase subunit beta)
- AFF3 (ALF transcription elongation factor 3)
- FTH1 (ferritin heavy chain 1)
- EML4 (EMAP like 4)
- SHANK2 (SH3 and multiple ankyrin repeat domains 2)
- RPL35A (ribosomal protein L35a)
- NCOA7 (nuclear receptor coactivator 7)
- EPAS1 (endothelial PAS domain protein 1)
- TPM4 (tropomyosin 4)
- LMAN1 (lectin, mannose binding 1)
- RBPJ (recombination signal binding protein for immunoglobulin kappa J region)
- COPB2 (coat protein complex I subunit beta 2)
- WDR45B (WD repeat domain 45B)
- SBF2 (SET binding factor 2)
- ANXA2 (annexin A2)
- EHBP1 (EH domain binding protein 1)
- GOLGA4 (golgin A4)
- PGK1 (phosphoglycerate kinase 1)
- SLC38A1 (solute carrier family 38 member 1)
- FAM168A (family with sequence similarity 168 member A)
- MAP4 (microtubule associated protein 4)
- DDX17 (DEAD-box helicase 17)
- KPNB1 (karyopherin subunit beta 1)
- PPFIBP1 (PPFIB scaffold protein 1)
- VDAC1 (voltage dependent anion channel 1)
- ZNF638 (zinc finger protein 638)
- SLC25A37 (solute carrier family 25 member 37)
- ANKIB1 (ankyrin repeat and IBR domain containing 1)
- SEMA4B (semaphorin 4B)
- WASF2 (WASP family member 2)
- FAM13A (family with sequence similarity 13 member A)
- POTEF (POTE ankyrin domain family member F)
- ZNF292 (zinc finger protein 292)
- LRRFIP1 (LRR binding FLII interacting protein 1)
- DENND5B (DENN domain containing 5B)
- SMAD3 (SMAD family member 3)
- SRP72 (signal recognition particle 72)
- ITSN1 (intersectin 1)
- FBXL2 (F-box and leucine rich repeat protein 2)
- LDHA (lactate dehydrogenase A)
- KDM3A (lysine demethylase 3A)
- SCAF11 (SR-related CTD associated factor 11)
- SRP54 (signal recognition particle 54)
- FCHSD2 (FCH and double SH3 domains 2)
- PKM (pyruvate kinase M1/2)
- CCT4 (chaperonin containing TCP1 subunit 4)
- PPDPF (pancreatic progenitor cell differentiation and proliferation factor)
- UBE2H (ubiquitin conjugating enzyme E2 H)
- CLDN1 (claudin 1)
- LATS2 (large tumor suppressor kinase 2)
- RYR3 (ryanodine receptor 3)
- GFPT1 (glutamine--fructose-6-phosphate transaminase 1)
- PDIA6 (protein disulfide isomerase family A member 6)
- LDHB (lactate dehydrogenase B)
- MARCKS (myristoylated alanine rich protein kinase C substrate)
- TNFAIP8 (TNF alpha induced protein 8)
- FTL (ferritin light chain)
- CALR (calreticulin)
- MTHFD1L (methylenetetrahydrofolate dehydrogenase (NADP+ dependent) 1 like)
- MKLN1 (muskelin 1)
- COPA (coat protein complex I subunit alpha)
- IGF2 (insulin like growth factor 2)
- ASH1L (ASH1 like histone lysine methyltransferase)
- TAS2R14 (taste 2 receptor member 14)
- NPEPPS (aminopeptidase puromycin sensitive)
- ZMYND8 (zinc finger MYND-type containing 8)
- EGFR (epidermal growth factor receptor)
- TAX1BP1 (Tax1 binding protein 1)
- RNF213 (ring finger protein 213)
- RFX7 (regulatory factor X7)
- HDGF (heparin binding growth factor)
- HM13 (histocompatibility minor 13)
- KMT2A (lysine methyltransferase 2A)
- GRAMD1B (GRAM domain containing 1B)
- ZKSCAN1 (zinc finger with KRAB and SCAN domains 1)
- PLAC8 (placenta associated 8)
- KIRREL1 (kirre like nephrin family adhesion molecule 1)
